Organism: Homo sapiens
Source: Harmonizome dataset CM4AI KOLF21J CRISPRi Gene Perturbation Atlas
Set type: gene perturbation
Association: gene-gene perturbation associations by differential expression of gene A following perturbation of gene B
Measurement: gene expression by RNA-seq

Increased expression (290):
GZMM, ZNF98, PCDHGA9, CACNG3, DKK2, C9orf152, SLC2A9, PTGER4, TNFSF15, LRRC74A, OR2A12, ZAR1L, NAT16, PIWIL3, DRD2, TTC9B, DISP2, MBLAC1, PRDX1, CD22, TBC1D28, CPNE8-AS1, H4C12, SOST, TCEA3,
DHRS9, EFCC1, COPZ2, TMPRSS11F, CLUL1, PRELP, AWAT1, DUXB, OR8A1, PPBP, TMEM176A, OSGIN1, PDE7B, WNT3A, OR2AG1, PNMA5, DUSP10, RRAD, CELF3, TXNDC2, SKOR2, PAX7, LILRB3, TMEM132C, OC90,
TIMMDC1, RFX6, OXT, BFSP2, IL2RA, TAS2R10, GALR2, LVRN, PSCA, KCNE1, MS4A15, ZNF45, LRG1, GABRA6, SHCBP1L, ARSF, TRIM73, ADGB, GCKR, CXCL8, OR13C4, NWD2, LOC112267897, H2BC1, NECTIN4,
VN1R1, SPI1, SRGN, SPRR2A, PKD2L1, SLC25A2, TREX2, TMEM40, RAB36, OR51M1, TLE7, STING1, C20orf204, H3-7, LHFPL7, IHO1, STPG3, CCDC197, CFAP107, GSTT4, SPATA46, RTL5, CCDC187, MINAR2, CSAG1,
CSAG2, TLE6, CAPN11, LIPF, PIGR, NDRG1, SBK3, PYDC5, SOX1, CD96, MYBPHL, RASL10A, ZNF503, TRIM60, TRIM67, CNTN6, ROPN1, LRRC72, CCDC122, C1QL3, C1QL2, SLC45A2, NHLRC1, CACNA1S, IL31RA,
OR7C1, LOC124900192, WDR87, FAM9B, TECRL, THTPA, CTAGE4, PTGIR, DCLK2, KAZALD1, CAMK2A, GOLGA6C, WFDC9, NPFFR1, PKDREJ, CERKL, SHOX2, ABCA13, ACKR2, CALML6, PRSS57, IL12B, NIPAL4, ZMYND10, ESAM,
SMIM22, LRRC43, SPINK9, COX6A2, SLC38A8, SLC38A3, CTRB1, C1orf105, ABI3, CPN2, ETV3L, LMX1A, SH3KBP1, OR52N2, DAW1, LYZ, RSPH10B, MUCL1, CCL15, KCNN4, KISS1, RGCC, ZCCHC12, KLK11, AADAC,
ANKRD55, ITGAX, FAM81B, TP53INP2, PRAP1, OR51Q1, IFNK, IFNE, NR2F2, SDSL, OXER1, PF4V1, TAS2R43, LPO, C5orf46, FXYD4, IL23R, CTAG2, EPN3, PUM2, ZBED6, CHRM4, KIAA1755, FITM1, MMP3,
CSAG3, C1orf116, TNFRSF21, APOBEC3F, COL5A1, MRPL51, EID1, CDC27, ARGFX, UBXN1, DERL2, ARG2, NRL, SPRYD4, KCNT2, ANKMY1, STK10, ZNF816, CYTH2, COX5A, APC2, CCDC126, ACSM1, CDC25A, FABP5,
CYFIP1, TSBP1, ENOSF1, UBE2S, TRAF2, SEZ6L, NME3, CDH4, EMCN, LGI1, CTXND1, WASL, ATP2A3, ACVR1B, DLEC1, BOLL, FAM161B, SERPINE3, TLR2, ZCCHC18, PITHD1, ZNG1F, SNRPD3, TMEM170B, CCDC92B,
GK5, ZNF71, MFGE8, ERI1, PAPOLG, JAKMIP3, ZC3H6, ZNF165, PHYHIP, GOPC, HAX1, PTPRO, LRFN1, NDEL1, RNPC3, MLF2, MFSD2A, WWC1, RAMP2, ALCAM, DCAF7, TYMS, AMOTL2, ZCCHC3, VPS13C,
MPZ, KIRREL1, RHOB, FUS, KPNA2, STARD3NL, PSMB2, SOX15, RAB27B, SRP14, AURKC, FRG1, SPART, CPAP, DYRK1A

Decreased expression (140):
BBOF1, CCDC74B, NPIPB15, GRM2, KCNJ9, RSPH10B2, F2RL2, CXCR4, SERF1A, C2orf80, OR56A3, DLX4, POTEJ, FGF7, CPZ, HEPHL1, ZMYND12, TMPRSS12, HUS1B, ARHGAP15, ABCC3, ADAP1, PBLD, CFAP299, LYPD5,
CDPF1, ACP4, ZNF837, CLDN18, NBPF11, C11orf42, ARHGAP20, KLK4, C10orf105, C1orf162, SHC4, NXPH2, TMEM255B, RAB24, CDH15, SYNDIG1L, FICD, TM6SF2, RPP30, SIAE, PLEKHG4B, CCDC141, LRFN3, TPH2, MPP2,
VPS37D, MALT1, CLPSL2, CCL2, ACKR4, C3orf49, MLPH, MTMR2, PRKDC, DST, COL26A1, ABCB5, ANGPT4, LBHD1, BRD3, SLC4A3, PSMC4, IBTK, SREBF1, DEGS2, MMP19, ARF1, TGFB3, KCNK2, LMAN2,
WDR88, RDH11, PLXDC2, DDX21, APOO, SSH2, NHERF2, ZNF233, FOSL2, TAPBP, TSLIG1, APP-DT, BLOC1S3, WDR5B, PLEKHB2, RBM17, H4C9, ALG10, PON3, DNAH1, CTSH, PLD2, SZRD1, SKA1, SCRN2,
MEX3A, SMYD2, NUP160, SLC31A1, TRIM22, TCEANC, TSGA10, C2orf68, KCNAB2, TRO, SLX4IP, ATP6V0D1, MED16, NOC3L, ARMC10, DIO2, DCK, BAG3, N4BP2, CHMP1A, CENATAC, MARCHF3, DMD, LIMK1, SLC25A23,
PRDM15, SRSF1, XKR7, CCDC63, RGPD8, MARCHF8, PIK3CB, GLIS3, ALOX5, TNFSF11, QDPR, SCAMP3, CDK10, KIFC3, CA11

Gene set: DRGX
